Mswi Smarcb1 Smarcb1-Null Settings GSE124903 5
Homo sapiens, Enrichr library RNAseq Automatic GEO Signatures Human

Study: GSE124903
Set type: genes differentially expressed between conditions of a GEO RNA-seq study

Up-regulated or higher (249):
ISG15, BDNF, PSG7, TRIM48, PRAMEF8, PPP1R3C, ANKRD2, SUGCT, NEK9, BIRC7, USP9Y, ETHE1, GM2A, AGFG2, HOXC13, RPS4Y1, FTH1, RP11-241F15.1, SERPINB7, APP, BAD, DDX3Y, PSG11, RNF149, PPME1,
FOLR3, KRTAP2-3, DLX4, TRIM55, FLG, IGKV1OR-2, SMARCB1, GSX2, CALR4P, MAP9, PRKAG2, UGCG, CTSF, B2M, POC1B, ACSM3, XRCC4, TXLNGY, MS4A4A, IVL, ARHGEF3, ACTN4, HLA-B, HSD17B11, RHOBTB1,
GPD1L, CCDC32, CCDC9B, MBD3L3, OSGIN1, FPGT, CLEC11A, PDE8A, ACE2, GSTO1, CPNE5, TRPV2, CCS, DSP, MYOC, LLNLR-285B5.1, FHL2, TGFB1, KCNE4, EIF1AY, RFPL4AL1, ENDOD1, ECM1, MOSPD1, TRABD2A,
MYLK3, RAB32, PSG5, PLP2, OLR1, CCRL2, GKN2, ABCG2, SNX18P13, S100A2, KRT80, TM4SF4, TEKT4P2, RFPL4A, COL3A1, CRYGC, CTSO, MS4A6E, NABP1, BP-21264C1.1, IL32, AL589743.1, OR5H5P, ANXA6, AMIGO2,
RPL7AP28, AC027612.6, SUSD5, KREMEN2, TM4SF1, CCDC81, SAT1, SPARC, C12orf75, HOXC4, CSPG4, HOXC10, HOXB13, STING1, SNX18P12, GSTM5, PRAMEF14, CSDC2, PSG3, RNASEK, SERPINA9, NLGN4Y, ACSL5, LRP10, TMEM178A,
CD68, BHLHE40, HOXB4, NXPH3, KRT75, LEUTX, LAMP1, DUXAP9, PSG9, MBL2, HOXC6, HOXB7, ADAMTSL5, TXNRD1, SEC23A, GRN, INPP4B, TDO2, LGALS3, RP11-109L13.1, DKK3, CD70, ADAMTS1, TRIM16, SPP1,
HOXC9, TSPAN10, HOXD8, RP11-794P6.2, ZFY, GLIPR1, NBEAP3, PSG4, HOXC11, ARL14, CTTN, TGM2, ITGAV, TNIP1, SNX18P26, MANBA, ERO1A, MROH1, HOXD3, HOXA10, PLAC8, F2R, UCP2, PVR, GSG1,
UTY, PI3, SOX15, PITX1, F2RL2, MYL7, TMEM229B, CYSTM1, KRT81, TMEM52B, RP11-515E23.1, TP53TG3D, HOXA11, PSG2, CCR1, HOXA9, RP11-329A14.1, S100A6, PSG8, NTN4, RFTN1, F2RL1, PRAC2, PCYT1A, VDR,
ADAM9, KCNJ16, FAM110B, SPATS1, RETSAT, SRPX2, ASAH1, CSRP1, PKD1L2, CPA4, PRAMEF2, EXTL1, PSG1, CEACAMP11, MR1, B3GALNT2P1, DUXAP8, NEURL1, MPG, PEG3, RP11-241F15.7, MBD3L2, MYL12B, ANKRD20A9P, KDM5D,
PSG6, NUPR1, PINK1, MITF, COL17A1, GYS1, TSEN34, EMP1, HOXC8, LPIN3, GPRC5A, LAMA3, IL7R, ERAP2, PSG10P, RP11-597A11.4, PNMA6B, TNF, VMP1, DCSTAMP, RWDD2B, NEU1, ARSI, SLC16A3

Down-regulated or lower (250):
NASP G2E3 HNRNPD ZNF721 HAUS6 TMEM98 NUDT10 CTCF XKR6 MCM8 KIF14 SKI POGK MKI67 RP11-1070B7.2 TNRC6A YLPM1 TOP2A H3P6 RP11-382A20.3 ZNF532 SYNE2 PTMA PUM1 ANKHD1
ENPP4 MASTL CENPV FANCI PLK1 MYBL2 CASP8AP2 CKAP2L THEM4 RBBP7 FSCN1 FAM184A HDAC2 GIPC3 TLE1 CABIN1 KLHL23 CKAP5 ARHGAP19 RBL1 SEPTIN10 ZNF426 SASS6 NECAB1 PLK4
TCF3 PCYT1B CLSPN MARCKSL1 SECISBP2 MAST4 RNF220 CEP85 DNMT3A ARID2 SMC1A MAD2L1 RTKN2 SRRM2 FUBP1 POGZ ILF2 BCAT1 SCG5 STIL PELI1 RIF1 ECT2 PRUNE2 NUDT21
DHX9 SUMO2 BTF3L4 VANGL2 SACS H3-3A TRIM33 CEP350 CCDC14 RERE PTER FUT4 KDM1A TRIM71 RBMX MIS18BP1 ITGA7 NUCKS1 ANP32E ZNF107 SP4 RBBP4 ZNF502 TPX2 HNRNPU
NSD2 CENPU CCNA2 GIGYF1 ZIC2 PRRC2C ORC1 TUSC1 MRFAP1L1 SF3A2 ARHGAP32 KNTC1 MCM7 PRKD3 RBM8A ZNF273 RNF138 DDX39B CDC7 RAD51AP1 UBAP2L SRP9 TENM3 WBP11 TMPO
SUMO3 ADGRA3 USP1 DEPDC1 NONO MDC1 HNRNPA1 SOWAHC RRM1 ENAH ILF3 TCERG1 NDN TSTD1 TPR CIT DLGAP5 ARID1A LMNB1 TTK NUP133 SRCAP PTBP2 CCNB1IP1 HMGN2
TRIM59 ACVR2B ATP1B2 RAD51 MIDN EXOSC8 CDC6 HNRNPDL LARGE1 ANGEL2 ZNF195 ZNF90 AP000347.2 HDGF EPDR1 BRD7 MTMR9LP RP11-1070B7.3 IKZF4 PSIP1 ZC3H13 UBE2C CDK5RAP2 TEAD2 DTL
FUS ARHGEF11 KIF4A AASS SMC4 ZNF85 ZNF678 THRAP3 GON4L UBA2 KIF11 SMC3 SIN3A CECR2 CEP135 CDO1 MGA MYCN AHCTF1 CENPF EIF1AX ZNF43 MCM10 CHD1 SLC13A3
UTRN POLE UBTF IPO9 NDC80 NR6A1 CLMN KIF15 BIN1 LBR CENPQ CSDE1 DEK DNTTIP2 TSPAN11 ZNF423 SPEN SMARCC1 RPRD2 ZNF154 ANP32A HNRNPH1 SALL4 SUPT16H UBE2T
MAP10 ZNF724 MAPDA GSTK1 ZNF354C LCMT2 DIAPH2 TUBB YBX1 IGF2BP1 MMP11 IREB2 AP1S2 DYNLT3 DCP2 PDS5B PKD1P5 ZNF121 NKTR SNRPE PHF3 DDX20 LMO4 SRSF10 PRR11
